Gene set: CPC006 HT29 6H-cay10594-20.0
Species: Homo sapiens
Database: Enrichr library LINCS L1000 Chem Pert
Set type: genes differentially expressed after treatment with a drug or compound
Resource: https://clue.io/

Up-regulated or higher (41):
GADD45A, SLC27A3, EPN2, SLC30A10, CCL25, GRID2, TRIM13, DSG2, SGF29, ARHGAP33, CBLL1, SNCA, CRISP1, CDH3, ATP11B, BATF, CLPX, CLCN7, PTMA, PRKAG2, ADH5, CA14, ERLIN1, DLGAP4, GDI2,
DNMT3L, CA12, NAXD, APOE, CACYBP, ASRGL1, CLTA, ATP2C1, C2CD5, ABL1, CCDC144A, CDHR1, CBFA2T2, DHRS2, PLS1, EP400

Down-regulated or lower (1):
- ATRX (ATRX chromatin remodeler)
